Gene list: IL1-SKBR3
Species: Homo sapiens
Database: Enrichr library LINCS L1000 Ligand Perturbations
Set type: genes differentially expressed after treatment with a ligand
Resource: https://clue.io/

Up-regulated or higher (164):
ACKR3 ADGRE1 ANXA2 APOBEC3A ASS1 ATF3 ATP1B1 BCL2A1 BCL3 BCL6 BIRC3 BTG2 C1S C3 CCL20 CCL5 CCL7 CCL8 CD40 CD47 CD83 CD86 CDKN1A CEBPD CFB
CHI3L2 CLEC5A CLIC4 CSF1 CTSS CX3CL1 CXCL1 CXCL10 CXCL11 CXCL2 CXCL3 CXCL5 CXCL6 CXCL8 CYBB CYP1B1 DCLK1 DDR1 DLK1 DRAM1 EDN1 EFNA1 EMP1 FBP1 FEZ1
G0S2 GBP1 GBP2 GCH1 HEBP1 ICAM1 IER3 IFNGR2 IGFBP2 IKBKE IL15RA IL27RA IL32 IL6 IRF1 IRF2 JADE2 JUN JUNB KLHDC2 LAMB3 LAMC2 LOC100505650 LTB MAFF
MAGEA3 MAP3K8 MARCKS MBNL2 MCTP1 MMP12 MYOF NAV2 NFE2L3 NFKB1 NFKB2 NFKBIA NFKBIE NINJ1 NNMT NRCAM NRIP1 NTRK2 OGFRL1 OPTN P2RX4 P3H2 PAPSS2 PDE4B PDGFRL
PDZK1IP1 PLAU PLAUR PLPP3 PTGER4 PTX3 RASGRP1 REL RELB RGCC RGS1 RHOB RIPK2 SCUBE2 SDC4 SELE SERPINA1 SERPINA3 SERPINA5 SFRP1 SIK1 SLC11A2 SLC1A4 SLC2A6 SLC39A14
SLC39A8 SLC43A3 SLC7A7 SMAD3 SOCS1 SOD2 SOX4 SOX9 SQOR ST6GALNAC5 STAT5A STC2 SUSD6 TAP1 TAPBP TCIM THBS1 TICAM1 TNF TNFAIP2 TNFAIP3 TNFAIP6 TNFRSF11B TNFRSF1B TNFRSF9
TNFSF10 TNFSF4 TNIP1 TRAF1 TSC22D1 TYMP UGCG UXS1 VCAM1 VDR WTAP ZBTB18 ZC3H12A ZFP36

Down-regulated or lower (156):
ABHD2, ACOT7, ACSL1, ACSM3, ACTN1, ADGRG1, ADIRF, AGR2, AKR1C1, AKR1C2, AKR1C3, ALDH1A3, ALDH3A1, ANXA1, AOC1, ASAP2, ASPN, ASRGL1, BLNK, CA2, CALD1, CAMK2N1, CAPRIN1, CCND1, CCND2,
CD24, CDC14B, CDH1, CEACAM6, CLCA2, CLCA4, COL4A5, COMP, CPD, CPE, CPVL, CRIP2, CRISP3, CTDSPL, CXCL12, CYP4B1, CYP4F3, DHRS9, DKK1, DPT, ECM1, EIF5, ELOVL6, EPHA3, EPHX1,
EPS8, ERMP1, ESRP1, ESRP2, ETV5, FGF13, FHL2, FRMD4B, GABRP, GALNT12, GALNT3, GOLGA8A, GPX3, GSE1, GUCY1A1, GUCY1B1, GUSBP11, H2AC25, HACD3, HOXB2, HOXB6, HOXB7, HOXC6, IFI44L, IFRD2,
IGHD, IGKV4-1, IGLJ3, IPO13, ITGA6, ITGB4, IVNS1ABP, KANK2, KCNJ8, KPNA2, KRT18, KRT4, KRT5, LDHB, LEFTY1, LEPR, LGR4, LYVE1, MALL, MAOA, MCM6, MDK, MECOM, MEF2C, MEIS1,
MFAP3L, MFAP5, MRFAP1L1, MYRF, NCK1, NDRG2, NFATC3, NOTCH3, NQO1, NR2F2, NRP1, NUP85, OLFML3, PCNA, PER2, PEX11A, PGCKA1, PICALM, PITX1, PLAT, PLS1, PNMA1, PPM1H, PRKACB, PRKCD,
PROM1, PURA, RGS4, RPS11, RRAGD, SCD, SDC1, SELENOP, SEPHS2, SERPINE2, SERPING1, SLC16A3, SLC1A1, SLC20A1, SMAGP, SMC1A, SPRY2, SRSF6, SSBP2, TCN1, TIMP3, TNNT1, TSPAN1, TTLL7, TUBA4A,
TWF1, UBR7, VAMP3, YBX3, YTHDF1, ZSCAN31
